Organism: Homo sapiens
Source: Enrichr library LINCS L1000 Chem Pert
Set type: genes differentially expressed after treatment with a drug or compound
Resource: https://clue.io/

Up-regulated or higher (74):
- BRCA2 (BRCA2 DNA repair associated)
- ZYX (zyxin)
- XPNPEP2 (X-prolyl aminopeptidase 2)
- ERLIN1 (ER lipid raft associated 1)
- CDHR1 (cadherin related family member 1)
- ATP2A3 (ATPase sarcoplasmic/endoplasmic reticulum Ca2+ transporting 3)
- CTBP2 (C-terminal binding protein 2)
- DMWD (DM1 locus, WD repeat containing)
- ABCA6 (ATP binding cassette subfamily A member 6)
- SH3BP5 (SH3 domain binding protein 5)
- TRPM3 (transient receptor potential cation channel subfamily M member 3)
- MIA2 (MIA SH3 domain ER export factor 2)
- CCR9 (C-C motif chemokine receptor 9)
- CCDC25 (coiled-coil domain containing 25)
- ZNF586 (zinc finger protein 586)
- CCL25 (C-C motif chemokine ligand 25)
- CD55 (CD55 molecule (Cromer blood group))
- TACC2 (transforming acidic coiled-coil containing protein 2)
- ZZEF1 (zinc finger ZZ-type and EF-hand domain containing 1)
- AAGAB (alpha and gamma adaptin binding protein)
- ANK2 (ankyrin 2)
- AASS (aminoadipate-semialdehyde synthase)
- EPOR (erythropoietin receptor)
- SLC14A2 (solute carrier family 14 member 2)
- DICER1 (dicer 1, ribonuclease III)
- DNAI2 (dynein axonemal intermediate chain 2)
- ZSCAN16 (zinc finger and SCAN domain containing 16)
- CDK16 (cyclin dependent kinase 16)
- HDC (histidine decarboxylase)
- RNMT (RNA guanine-7 methyltransferase)
- ADH5 (alcohol dehydrogenase 5 (class III), chi polypeptide)
- POLR1HASP (POLR1H antisense, pseudogene)
- CRTC3 (CREB regulated transcription coactivator 3)
- IGHM (immunoglobulin heavy constant mu)
- FAM149B1 (family with sequence similarity 149 member B1)
- ABCA5 (ATP binding cassette subfamily A member 5)
- DTL (denticleless E3 ubiquitin protein ligase adapter)
- ZRSR2 (zinc finger CCCH-type, RNA binding motif and serine/arginine rich 2)
- CEP68 (centrosomal protein 68)
- ZNRF4 (zinc and ring finger 4)
- TCERG1 (transcription elongation regulator 1)
- ARPC2 (actin related protein 2/3 complex subunit 2)
- ALDOB (aldolase, fructose-bisphosphate B)
- ACTL7A (actin like 7A)
- GAR1 (GAR1 ribonucleoprotein)
- ACTG1 (actin gamma 1)
- ZP2 (zona pellucida glycoprotein 2)
- BSPRY (B-box and SPRY domain containing)
- ENSA (endosulfine alpha)
- BHLHE40 (basic helix-loop-helix family member e40)
- ZNF839 (zinc finger protein 839)
- ERG (ETS transcription factor ERG)
- PPP1R14B (protein phosphatase 1 regulatory inhibitor subunit 14B)
- HADHA (hydroxyacyl-CoA dehydrogenase trifunctional multienzyme complex subunit alpha)
- ZSCAN12 (zinc finger and SCAN domain containing 12)
- OLFML2B (olfactomedin like 2B)
- AURKA (aurora kinase A)
- ASMT (acetylserotonin O-methyltransferase)
- ZNF84 (zinc finger protein 84)
- HSP90B1 (heat shock protein 90 beta family member 1)
- ADCY2 (adenylate cyclase 2)
- CASP6 (caspase 6)
- GFI1 (growth factor independent 1 transcriptional repressor)
- ISYNA1 (inositol-3-phosphate synthase 1)
- CRY2 (cryptochrome circadian regulator 2)
- PTK2B (protein tyrosine kinase 2 beta)
- IGF2BP2 (insulin like growth factor 2 mRNA binding protein 2)
- GOLGA2 (golgin A2)
- AQP1 (aquaporin 1 (Colton blood group))
- SMC1A (structural maintenance of chromosomes 1A)
- CLU (clusterin)
- ARHGAP35 (Rho GTPase activating protein 35)
- SLC27A3 (solute carrier family 27 member 3)
- MELK (maternal embryonic leucine zipper kinase)

Down-regulated or lower (15):
AFM CDC42BPA CYP3A43 CD320 MSX1 DAXX NOSIP BPIFA1 CDC25A IGSF3 IREB2 GFAP OXCT1 AGPAT1 DSN1

Gene list: CPC006 SW620 6H-bo2 (inhibits rad51)-40.0
